# Oxaliplatin-8 mg/kg in Saline-Rat-Kidney-5d

Organism: Rattus norvegicus
Source: Enrichr library DrugMatrix
Set type: genes differentially expressed in rat or human cells and tissues after a compound
Resource: https://ntp.niehs.nih.gov/drugmatrix/

Up-regulated or higher (289):
Ipmk, Psma4, Pxmp2, Use1, Fh, Rab17, Cdkn1a, Coprs, Clta, Gstt3, Sumo3, Ube2b, Ankrd13c, Rnasek, Cyb561, Rps17, Retsat, Pnpla2, Pcbp1, Trap1, Umod, Ubl3, Ctsh, Mdh2, Cpeb4,
Rnps1, Atp6v1c1, Ptpn11, Rapgef5, Nek7, Sdhb, Rnf10, Tgoln2, C1qbp, Pccb, Btg2, Kgd4, Tubb4b, RGD1561181, Cox5a, Aspa, Egln1, Coa5, Id2, Cd63, Rps10, Atp6v1a, Uba2, Lman1, Wls,
Ldhal1, Atp5mc2, Ifrd1, Cdh1, Stradb, Emc10, Sypl1, Pacc1, Mrfap1, Gamt, Spred2, Slc4a4, Ndrg1, Ermp1, Psat1, Acy1, Gsta2, Uhrf2, Cldn3, Phb2, Tmem43, Gstp1, Glod5, Hnrnpk, Gnmt,
Rin2, Marchf6, Anp32e, Ndufb11, Map4k3, Zfand6, Fyttd1, Gadd45a, Rbm39, Rraga, Stard7, Dlc1, Dstn, Pah, Ppp2cb, Atp5mc1, Akr7a3, Rpl6, Clp1, Pttg1ip, Ndufa5, Trim2, Perp, Lrpprc, Tsen34,
Atp6ap2, Dhtkd1, Gdf15, Ltbp4, Mrpl43, Spsb1, Cyp4b1, Dnaja2, Epcam, Hbs1l, Hnrnpm, Rybp, Vdac2, Usp14, Popdc2, Gars1, Rnf19a, Dnpep, Dgkg, Aadat, Ddx6, Acaa2, Glul, Pnrc1, Cpt1a,
Btbd1, Sult1a1, Rpl23, Nfe2l2, Snw1, Ei24, Sdcbp, Lyplal1, Psmd11, Atp5f1d, Ece1, Bmal1, Atp1b1, Clpx, Dync1i2, Epb41l5, Atp5mc3, Snx5, Anapc11, Gsta3, Ccng1, Lamtor2, Ankmy2, Acadl, Per1,
Dync1li2, C17h6orf62-ps1, Tsc22d3, Dusp3, Cisd1, Tmem252, Atp6v1f, Plpbp, Minpp1, Snx2, Mgst1, Slc30a9, Upb1, Stmn1, Itpa, Cryab, Nup93, Psma6, Dsp, Glyatl2, Ndufa3, Ndufs2, Hao2, Trak1, Tnfrsf12a,
Rbbp7, Chpt1, Etnk1, Septin4, Thap12, Pck1, Txnip, Dst, Aifm1, Afg3l2, Fkbp5, Mrps33, Emc3, Mrps25, Eif5, Nme2, Nt5e, Rps20, Galnt2, Mccc1, Tns1, Sulf2, Dlg1, Immt, Uqcrc2,
Adss2, Polg2, Itprid2, Grhpr, Hmgn1, Rps11, Atp5f1c, Smtnl2, Bpnt1, LOC120102456, Wbp2, Aldh6a1, Hp1bp3, Ptprj, Rbm8a, Cdc50a, Ndufb8, Ppcs, Mcrip2, Eif3g, Pold4, Tsc22d1, RGD1564906, Vmp1, Prelid1,
Abhd17c, Vps11, Nfib, Zfyve21, Ctsl, Dnajc9, Pyroxd2, Klf9, Etf1, LOC690109, Rarres2, Arl2bp, Mrps30, Anxa1, Spcs3, Calm2, Haus4, Ehhadh, Sorbs1, Lig1, Ndufs7, Adhfe1, Ptcd3, Pitrm1, Tsku,
Npm1, Prodh1, Vdac3, Ephx1, Cryz, Srsf5, Mgmt, Ammecr1l, Ca2, Anapc5, Wdr1, Defb1, Vegfa, Cdv3l1, Gpx2, Rps19, Tagln2, Pacsin2, Eif4g2, Tnfsf12, Plk2, Ddc, Fhl1, Tbca, Cul3,
Phlda3, Tsc22d4, Tspan3, Dnajc8, Sdhd, Dab2ip, LOC494529, Fth1, Stmp1, RGD1563521, Depp1, Fam20c, Tspan8, Decr1

Down-regulated or lower (311):
Arpin, Pdk2, Hspa8, Klc4, Acox1, Hmga2, Haao, Rpl12, Macrod1, Vim, Osgin1, Uap1l1, Tln2, Scoc, Lamp2, Prph, Sert1, Pgap6, Kmt2b, Cops9, Nit1, Rps3a, Dpp7, Glb1, Pklr,
Cycs, Tst, Csde1, Atp5po, Fmo3, Ndufb7, Zfp36l1, Ywhag, Rbis, Pllp, Gtf2b, LOC100910973, Canx, Cog2, Gpx3, Katnbl1, Agtrap, Fcgrt, Sephs1, Oplah, Lrpap1, Bsg, Gc, Rufy3, Lage3,
Ak4, Sc5d, Alad, Acads, Atp5f1a, Chst10, Akr1a1, Lyz2, Hnmt, Nr0b2, Ndufv2, Fmo1, Enpep, Ehd1, Pgam1, Papss1, Pfdn1, Rhoc, Calb1, Arf4, Calm3, Hspe1, Atp5mf, Acsm2, Eif3h,
Nop53, Kdelr1, LOC302085, Nherf1, Rpl10a, Trim35, Slc25a4, Pabir1, Copg1, Krt7, Cd74, Cyp4a8, Lrp2, Cdc42, Apoo, Slc22a12, Nat8f3, PTHR1, Pbld1, Rps8, Rnaset2, Eif4e2, Abca2, Ggh, Rab29,
Prdx2, Cib1, Dcn, Sostdc1, Abhd14b, Tmem14c, Gss, Atp5pb, Bckdk, Slc7a7, Ibsp, Selenof, Plac8, Bach1, Mrpl41, Galnt11, Mmp14, Anpep, Mrpl28, Mrpl9, Ldhb, Dmgdh, Nlgn2, As3mt, Tmem256,
G6pc1, Src, Idh3g, Sdf4, Erp29, Igfbp5, Papola, Prss8, Slc2a5, Ap2m1, Rpl29, Fads1, Pitpnb, Slc22a2, Me1, Acadm, Amacr, Kctd6, Slco1a8, Slc6a18, Tfrc, Parp16, Dph3, Hpn, Anapc2,
Itm2c, Ankib1, Fbp1, Dusp7, Rdh16, Rps15, Lamp1, Manf, Slc7a12, Rnf7, Npc2, Vps25, Psmc2, Sult1c2a, Copb2, Acta2, Slc17a5, Alas2, Lactb2, Tmed10, Ppp1cc, Camk2n1, Hexa, Spp2, Gng13,
Ivd, Cox7b, Cyp2e1, Selenop, Ccl6, Clic4, Rrp7a, Slc3a1, Rnh1, Mpst, Slc37a4, Bri3, Iah1, Tmlhe, Palm2akap2, Slc35b4, Msrb1, Pdzk1ip1, Stard10, Akr1b1, Irf7, Pfdn5, Mkln1, Mpc1, Apcs,
Hand1, Dio1, Tmem150a, Cyp2c11, Nptxr, Mavs, Lamtor4, Sparc, Id3, Bmp4, Egf, Ces1c, Acss2, LOC685548, C1qc, Gclc, Slc22a1, Hspa5, Rpsa, RT1-Da, Smad5, Gdi2, Arf5, Slc27a2, Apoe,
Ip6k1, Crtap, Ctss, Nudt16l1, Sar1b, Slc4a2, Nlrp6, Cd53, Psma5, Slco1a1, Tprg1l, Bkgd, Adora3, Glmp, Tyrobp, Igsf11, Cndp1, Tff3, Uckl1, Msmo1, Fxyd2, Cltrn, Ctsc, Ptgds, Gclm,
Mdh1, Gatm, Ankrd37, Cs, Ezr, Usp5, Cdhr5, Plau, Hoga1, Slc22a5, Espn, Agxt2, Zeb1, Fuca1, Rida, Gucy1b2, Spats2, Sdf2l1, Pecr, Eps8, Ppfia4, Ctdsp1, Araf, Cox7a2l, Pgrmc1,
Fahd1, Gal, Khk, Phpt1, Calml4, Klk1b3, Psmb7, Rpl10, Adam10, Nubp1, Cdipt, Slpi, Eif4a1, Rbp1, Rreb1, S100a4, Park7, Mrpl16, Lgals3bp, Slc25a30, Vkorc1, Flna, G0s2, Grn, Uso1,
Hsbp1, Dynll1, Nedd8, Pgk1, Rhoa, Cyb5b, Smpd1, Slc6a8, Sft2d2, Ndufb5, LOC103690178
